Organism: Homo sapiens
Source: BioGRID ORCS
Library: H1 CRISPRi (Horlbeck, 2016) (CRISPRi, inhibition, dCas9-BFP-KRAB)
Format: Pool, phenotype screen
Genes scored: 5110
Analysis: MAGeCK-iNC
Study: Leng K (2022), PMID 36303069

Hits (201):
IRAK4, DUSP12, PI4KB, AURKB, IRAK2, MED1, ACHE, IKBKE, RNGTT, PPP1R3G, PPP1CB, CRB2, JAK1, MAPK14, ARPC3, RIOK3, CALY, PRP4K, GRIA1, RPS6KA4, IL6R, TBK1, TLK2, CSNK1A1, IRAK1,
ACTR2, PKN2, B4GALT1, NAGLU, PFN1, PLK1, PIK3CB, ARPC1B, RAB7A, PAK4, UGDH, NDUFB10, PTGER4, CTDSP2, ACP1, PROC, ADRA2B, ACSL4, SLC32A1, DCXR, PRKCE, NTC, APOE, CDK4, VRK3,
CDK1, CSNK2B, IL11RA, TPMT, PDGFRB, OXSR1, ACVR2B, MTOR, KCNH2, CDK7, MAPK1, SKP2, TUB, WDSUB1, RIPK1, DSTYK, ADRB2, KLK6, NRBP1, CACNA1C, ADH5, CNKSR1, PAK5, TSSK3, EFL1,
RDH13, TAP1, PTP4A2, PIP4K2C, PPP5C, PTGFR, PPM1D, CSNK2A2, PPIA, RIOK2, CSNK2A1, HCRT, COX7A1, PIM3, CTSS, METAP2, ATP6V1C1, ACVR1B, RAMP3, TLL2, MGAT1, ADORA2A, CTDSP1, EEF2, MYO1D,
KSR2, SCN10A, PRSS1, CDKN2A, WEE1, ACACA, MAPKAPK2, COX8A, NDUFB9, MAGI2, MAT2A, ZFY, PTPN1, CUTA, GABRE, SOAT1, BRD2, TCN1, POR, BCKDK, CLK2, MTMR3, KCNJ6, PIP5K1B, SLC6A4,
CKMT1B, KLK1, TLK1, CA7, TRAPPC5, NDUFAB1, PLK2, PPP1R3E, HPN, RPS6KA5, ZMYND8, CAST, CS, MYH14, MTMR14, H6PD, CLEC3B, WNK3, MAP3K14, ALPG, PGD, DCPS, UBA1, NDUFA8, PRKAR2A,
DSTN, COX7B, KAT5, PTPN2, TRIB1, SNRPA, MMP25, DNPEP, SGK3, HNF4G, FGGY, HGS, COX7C, MAP3K7, DUSP6, FCER1G, SSTR5, GKAP1, MAP2K7, PAPOLA, SIK2, RXRG, GRK2, STK32C, UQCRQ,
KIF1A, NEDD8-MDP1, PPP1R10, CDKN2B, EPRS1, NEK8, STK40, TAB2, LATS2, BMP2K, NGB, RALA, F10, COX5A, NDUFB7, NUAK2, LAMTOR3, TARS2, GAD2, TAOK1, SHARPIN, IKBKG, CDKN1A, ABCE1, CHUK,
IKBKB

Screen: Regulation of inflammatory reactivity in iAstrocyte, IL-1α+TNF+C1q
Genes with a significant negative gene score are enriched in a population with reduced inflammatory reactivity marker VCAM1 upon KO in the presence of IL-1a+TNF+C1q, suggesting the gene normally enhances VCAM1 levels in the presence of cytokines|Genes with a significant positive gene score are enriched in a population with increased inflammatory reactivity marker VCAM1 upon KO in the presence of IL-1a+TNF+C1q, suggesting the gene normally inhibits VCAM1 levels in the presence of cytokines
Cells: iAstrocyte (hiPSC-derived astrocyte)
Setup: Cytokine exposure, 24 Hours, IL-1α+TNF+C1q
Phenotype: protein/peptide accumulation
